Gene list: CPC006 NCIH2073 6H-l-690,488-10.0
Species: Homo sapiens
Database: Enrichr library LINCS L1000 Chem Pert
Set type: genes differentially expressed after treatment with a drug or compound
Resource: https://clue.io/

Up-regulated or higher (99):
ACO2, ADA, ADAP1, ADCY1, ADH5, ADRA1A, AGPAT5, AHNAK, AKAP13, AKAP8, ALDOB, ANP32A, APOBEC3A, APOBEC3B, ARFIP1, ARID5B, ASB4, ATP2B1, ATP6V0E1, ATP6V1E1, ATRX, B9D2, BABAM2, BCL6, BHMT2,
BRF2, BUB1, C11orf71, CASP10, CASP6, CCDC144A, CCDC59, CCKBR, CCZ1, CD6, CDC42, CENPM, CENPN, CLXN, COPS8, CTSE, CYP1A2, DENR, DKFZP434A062, DUSP6, EHD1, EIF5B, ENTREP3, EPS8, FLNA,
FLOT1, FLT1, FRZB, FUT9, GLP1R, GPATCH8, GRIK1, HBS1L, HNRNPH2, HOXA11, HTR3A, IER3IP1, IL16, ILK, IMPG1, ITGB3, KARS1, L1CAM, LAP3, LGI1, MTMR1, NEDD4L, NOX1, NPBWR2, NR2F6,
NUDT21, PAGR1, PGRMC1, PLA2G2E, PLEKHH3, PMP22, PMPCA, PNLIPRP2, PRCP, PTGES, RARB, SEC61A2, SNTB2, ST3GAL6, TBC1D1, TRIM13, XK, ZNF783, ZNF787, ZNF79, ZNF862, ZNHIT2, ZNHIT3, ZNHIT6

Down-regulated or lower (61):
- ACYP2 (acylphosphatase 2)
- ADCK2 (aarF domain containing kinase 2)
- AGPAT1 (1-acylglycerol-3-phosphate O-acyltransferase 1)
- AKR1B1 (aldo-keto reductase family 1 member B)
- ALDH3A2 (aldehyde dehydrogenase 3 family member A2)
- ANAPC5 (anaphase promoting complex subunit 5)
- ANK1 (ankyrin 1)
- APBB2 (amyloid beta precursor protein binding family B member 2)
- ARHGAP26 (Rho GTPase activating protein 26)
- ARHGAP35 (Rho GTPase activating protein 35)
- ARHGEF18 (Rho/Rac guanine nucleotide exchange factor 18)
- ASS1 (argininosuccinate synthase 1)
- BABAM2 (BRISC and BRCA1 A complex member 2)
- C6orf62 (chromosome 6 open reading frame 62)
- CAPN10 (calpain 10)
- CARMIL1 (capping protein regulator and myosin 1 linker 1)
- CBFA2T2 (CBFA2/RUNX1 partner transcriptional co-repressor 2)
- CCDC30 (coiled-coil domain containing 30)
- CD164 (CD164 molecule)
- CD7 (CD7 molecule)
- CDHR1 (cadherin related family member 1)
- CDK10 (cyclin dependent kinase 10)
- CEP97 (centrosomal protein 97)
- CMAS (cytidine monophosphate N-acetylneuraminic acid synthetase)
- COPS7B (COP9 signalosome subunit 7B)
- COPS8 (COP9 signalosome subunit 8)
- DCAF8 (DDB1 and CUL4 associated factor 8)
- DMP1 (dentin matrix acidic phosphoprotein 1)
- DPY19L2P2 (DPY19L2 pseudogene 2)
- ECEL1 (endothelin converting enzyme like 1)
- EPB41L1 (erythrocyte membrane protein band 4.1 like 1)
- FAM149B1 (family with sequence similarity 149 member B1)
- FDFT1 (farnesyl-diphosphate farnesyltransferase 1)
- FRY (FRY microtubule binding protein)
- GFAP (glial fibrillary acidic protein)
- HDC (histidine decarboxylase)
- IL27RA (interleukin 27 receptor subunit alpha)
- INTS9 (integrator complex subunit 9)
- KLHL26 (kelch like family member 26)
- KRT4 (keratin 4)
- LMX1B (LIM homeobox transcription factor 1 beta)
- NPC1 (NPC intracellular cholesterol transporter 1)
- NR3C1 (nuclear receptor subfamily 3 group C member 1)
- NRSN2 (neurensin 2)
- NRTN (neurturin)
- OR7A5 (olfactory receptor family 7 subfamily A member 5)
- PDIA6 (protein disulfide isomerase family A member 6)
- PGGT1B (protein geranylgeranyltransferase type I subunit beta)
- PIGF (phosphatidylinositol glycan anchor biosynthesis class F)
- PPWD1 (peptidylprolyl isomerase domain and WD repeat containing 1)
- PYY (peptide YY)
- RAC2 (Rac family small GTPase 2)
- RFPL2 (ret finger protein like 2)
- RFX1 (regulatory factor X1)
- SH3BP5 (SH3 domain binding protein 5)
- SMC1A (structural maintenance of chromosomes 1A)
- TMEM109 (transmembrane protein 109)
- TNFRSF21 (TNF receptor superfamily member 21)
- TOR1A (torsin family 1 member A)
- XBP1 (X-box binding protein 1)
- XPNPEP2 (X-prolyl aminopeptidase 2)
